Indacaterol (maleate)_C-33 A
Homo sapiens, Harmonizome dataset Tahoe Therapeutics Tahoe 100M Perturbation Atlas

Indacaterol (maleate) perturbation in C-33 A cell line (Tahoe Therapeutics)

Set type: drug perturbation
Association: gene-drug perturbation associations by differential expression of gene following drug perturbation
Measurement: gene expression by RNA-seq

Increased expression (100):
SCD FMNL2 NEBL GBE1 UBR5 RBPJ OGA B2M EEF2 ALDH7A1 VCL EIF4A2 ATRN GNPDA1 ADGRG6 SLF1 CTDSPL2 SNCA PHIP PPP2R2A HS2ST1 DYRK1A RAP1B KDM3A TTC28
EIF4B NGLY1 RPL14 CTNND1 SREBF2 DSCAM JMJD1C PTTG1IP ITSN1 YES1 ZNF638 LSM14A MAPT RNF130 HSP90AB1 CACNB4 VIM MARCHF6 RPRD2 SOX4 MEMO1 MXI1 JARID2 ASH1L FAM168A
TRA2A ESCO1 PLEKHB2 MEF2A QKI KMT5B PHLPP1 SET WEE1 BDP1 HILPDA TAX1BP1 PIK3C2A CAMTA1 EIF3A GLMN ZNF292 FUS ZNF146 AKT3 TOP2B UBE2V1 HNRNPR PCM1 TRIM33
RNF220 USP28 XRCC5 RBM26 GALNT1 CCNY DDAH1 RB1CC1 AKAP10 UBE2V2 KDM6A TAS2R14 PALS1 PTBP2 SEC63 AKAP9 UBE2E1 TOMM20 CNOT2 P4HA2 USP37 ZMYM2 DENND5A LRRC1 PDGFA

Decreased expression (100):
ERBB4 TENM3 HSP90AA1 CADM2 STAT1 CTNNA2 NALF1 SEMA3D GAPDH IMMP2L EIF4G3 RIGI RAD51B LOC112694756 DST EGR1 FBXL7 EEF1A1 ADAR MAP3K14 CELF2 PDIA3 MKI67 SPRY1 RPL11
EIF4G2 BNC2 ARID1B TUBB4B ATG10 RPL9 MAML3 UBC RPLP1 BPTF IPO7 PDE3B ACTG1 RPS2 NUCKS1 SFPQ ILF3 DDX5 ZC3HAV1 ZBTB20 DNAJA1 ATRX FAT1 RPL7 TUBA1B
FBXO11 ANKS1B PRH1 NRG1 AKAP6 CLTC DOCK3 NFIA HMGA1 NFIB PBX3 DCDC2 KLF10 CARD18 R3HDM1 POTEF MCTP1 PMP22 KCNH5 METTL15 APBB2 ANK2 YWHAB SFXN1 BMPR2
CTNNA3 PLEKHA5 ZFP36L1 OAS3 SMYD3 TTBK2 PTPRG FOXP1 RPL23 TENM2 ATP11A RACK1 PPP1R10 CEP112 MAPKAP1 LGALS12 CDH18 NSMCE2 UBE2E2 FRYL TMCC1 HELLS PRKDC R3HDM2 EXOC4
